CPC014 A375 6H-BRD-K70161581-10.0
Homo sapiens, Enrichr library LINCS L1000 Chem Pert

Set type: genes differentially expressed after treatment with a drug or compound
Resource: https://clue.io/

Up-regulated or higher (82):
ECD COLGALT2 CETN1 SIRT3 BZW1 BIRC2 EN1 FOXC2 DGCR11 HLTF GTF2H3 AAK1 DNTTIP2 KIF5C PPIL2 RHOV NOSIP FLJ42627 AURKA SUB1 ASIC2 ARL4A BNIP3 LAP3 PTK2B
CCDC59 CARMIL1 UTP14A HLF EDNRB JPT2 PLS1 AASS HNF4G ALMS1 PRCP PLCE1 GAPDH UBE2C HDAC6 STX1A APEH ARHGAP33 CTF1 GPR65 ERG HEMK1 GHR CCL25 PAX4
ABHD2 C11orf71 TLCD3A GYS1 ABCA4 RPAIN GNL2 NKAPD1 AK2 COPZ2 DR1 CEP76 CPD APOE AKT1 ARHGAP35 UTP25 BCLAF1 APOC4 CD44 CA4 GRN CENPS AP2S1 ERAL1
CCDC144A HOMER2 TCP11L1 HCG4B ZC3H7B CDKN2D FAIM

Down-regulated or lower (33):
- ABCE1 (ATP binding cassette subfamily E member 1)
- ADCY9 (adenylate cyclase 9)
- AGPAT4 (1-acylglycerol-3-phosphate O-acyltransferase 4)
- AOX1 (aldehyde oxidase 1)
- ATXN1 (ataxin 1)
- CACYBP (calcyclin binding protein)
- CCL5 (C-C motif chemokine ligand 5)
- DNMT1 (DNA methyltransferase 1)
- EGFR (epidermal growth factor receptor)
- EHMT1 (euchromatic histone lysine methyltransferase 1)
- FPGS (folylpolyglutamate synthase)
- GABRR2 (gamma-aminobutyric acid type A receptor subunit rho2)
- GATA3 (GATA binding protein 3)
- GYG2 (glycogenin 2)
- HSPH1 (heat shock protein family H (Hsp110) member 1)
- ITCH (itchy E3 ubiquitin protein ligase)
- KRIT1 (KRIT1 ankyrin repeat containing)
- LEF1 (lymphoid enhancer binding factor 1)
- LINC00588 (long independently transcribed non-coding RNA 588)
- MELK (maternal embryonic leucine zipper kinase)
- MPP3 (MAGUK p55 scaffold protein 3)
- NRIP3 (nuclear receptor interacting protein 3)
- OR7C1 (olfactory receptor family 7 subfamily C member 1)
- PGGT1B (protein geranylgeranyltransferase type I subunit beta)
- PHC1 (polyhomeotic homolog 1)
- PIN1P1 (peptidylprolyl cis/trans isomerase, NIMA-interacting 1 pseudogene 1)
- PRDM16 (PR/SET domain 16)
- SFRP1 (secreted frizzled related protein 1)
- SNTB2 (syntrophin beta 2)
- SRCAP (Snf2 related CREBBP activator protein)
- UCP3 (uncoupling protein 3)
- XK (X-linked Kx blood group antigen, Kell and VPS13A binding protein)
- ZNF862 (zinc finger protein 862)
